Gene list: ERBB3
Organism: Homo sapiens
Source: Harmonizome dataset CM4AI KOLF21J CRISPRi Gene Perturbation Atlas
Set type: gene perturbation
Association: gene-gene perturbation associations by differential expression of gene A following perturbation of gene B
Measurement: gene expression by RNA-seq
erb-b2 receptor tyrosine kinase 3. This gene encodes a member of the epidermal growth factor receptor (EGFR) family of receptor tyrosine kinases. This membrane-bound protein has a neuregulin binding domain but not an active kinase domain. It therefore can bind this ligand but not convey the signal into the cell through protein phosphorylation. However, it does form heterodimers with other EGF receptor family members which do have kinase activity. Heterodimerization leads to the activation of pathways which lead to cell proliferation or differentiation. Amplification of this gene and/or overexpression of its protein have been reported in numerous cancers, including prostate, bladder, and breast tumors. Alternate transcriptional splice variants encoding different isoforms have been characterized. One isoform lacks the intermembrane region and is secreted outside the cell. This form acts to modulate the activity of the membrane-bound form. Additional splice variants have also been reported, but they have not been thoroughly characterized. [provided by RefSeq, Jul 2008] (NCBI Entrez Gene Database, 2065)

Increased expression (245):
EXTL1, SCGN, ZNF575, ADAMTSL2, SLC34A2, KCNH4, ANKRD33, CER1, AQP4, SBNO1, CD36, RPS21-DT, PSORS1C2, IGFBP7, PCDHGA11, CATSPERT, LOXL4, NRSN1, GAGE10, FPR1, ABCB11, C11orf86, HYOU1, NELL1, CYLC1,
BDKRB1, MFAP4, GRAP, LY6K, PTGER4, DOK7, LMBR1, BSG, OTUD6A, BIRC7, SDCBP2, NEUROG3, HMGCLL1, SMCO1, SCIN, METTL21C, TWIST1, G6PC2, FCGR3B, PSD2, SGCA, DNAAF1, ANKK1, GNRH2, PAPOLB,
DBNL, TRPC5OS, GRP, STMN4, STEAP4, PDZK1, RSPH4A, OR52H1, DUXB, SCN2B, PLIN1, IL31RA, DNASE1L2, CD160, PDIA2, USP26, ARID3C, MAGEB3, DDX43, ISM2, P2RY6, OAS2, TMEM95, XPNPEP2, SIX6,
HLF, PDYN, KIAA1671, SLC22A25, PDE7B, GDF6, PLCH2, CEP295NL, TLR8, SSMEM1, LILRB3, LTK, OR2J2, CDKN2A, SH2D7, LYST, ULBP1, SCRT2, HES7, SOX13, SERPINE3, CDK5R2, DRICH1, DIRAS2, GLYATL1B,
NHERF4, C2CD4B, MUCL1, PLEKHS1, CCL15, BCO1, TEKT2, PPP1R14C, TDRD10, SPMIP3, ADAM7, PDK4, EHF, FATE1, S100A14, SMIM35, VNN1, H4C14, CIMAP1B, HOPX, P2RX1, LINC02268, NAT2, ABLIM3, SERPINB7,
SERPINB4, SERPINB8, PPP1R27, NPY2R, TTC24, SPATA31G1, OR56B2, RGS8, FSHR, SLC17A8, RBM20, AMN, GFRAL, PLA2G12B, STRIT1, THSD8, DRC1, NRGN, HTR4, ABCD2, TRPM5, APOL6, MLC1, RAG2, LST1,
NECTIN4, TEX36, TEX35, ST6GALNAC1, NEUROD2, CACNG3, MYH8, LANCL3, OR2B6, LTB4R2, SHISA3, ANXA1, UFM1, PLGLB2, TMEM259, ERMN, ESAM, CABP2, TMEM109, FNDC8, MUCL3, RSAD2, SOWAHA, GARIN1A, NOG,
VSIR, EXOSC2, C9orf50, TMIGD3, BCLAF3, CALML6, GASK1B, FOSB, ONECUT3, DGKD, NUP62CL, NFIC, MVD, CD27, COG5, BMP8A, ABCA4, ZNF804B, TRPC6, PKHD1L1, HSD17B1, SENP6, SLC52A1, KLF6, SLC26A11,
NFKBIB, BTLA, SLC25A37, BBIP1, ZBTB33, PHTF2, GATB, GLRX2, GASK1A, MCTP1, PGRMC2, POPDC1, RBM4, TOLLIP, ZNF675, MRPL57, BBS9, PSEN2, TMEM248, GLRA2, CDC123, PCK2, TMEM135, PADI2, TYK2,
ZNF587, CRIP3, DCUN1D4, ARHGAP10, ZNF660-ZNF197, MZT2A, ALG1, KCNJ13, ARHGEF9, ZNF714, ZFP1, CCDC180, TENT4B, ZFR2, ATP5F1B, UTP23, GABRA5, TCAIM, TOB2, SAMD4A

Decreased expression (95):
- BMP6 (bone morphogenetic protein 6)
- SLC5A10 (solute carrier family 5 member 10)
- TNFRSF25 (TNF receptor superfamily member 25)
- TRIM54 (tripartite motif containing 54)
- ZNF70 (zinc finger protein 70)
- OLIG1 (oligodendrocyte transcription factor 1)
- FDX1 (ferredoxin 1)
- FNDC10 (fibronectin type III domain containing 10)
- PARP9 (poly(ADP-ribose) polymerase family member 9)
- SDHAF3 (succinate dehydrogenase complex assembly factor 3)
- UBE2M (ubiquitin conjugating enzyme E2 M)
- MKI67 (marker of proliferation Ki-67)
- ARRDC3 (arrestin domain containing 3)
- DDX20 (DEAD-box helicase 20)
- CYP26A1 (cytochrome P450 family 26 subfamily A member 1)
- PTGS1 (prostaglandin-endoperoxide synthase 1)
- LGALS2 (galectin 2)
- FAM181B (family with sequence similarity 181 member B)
- IL18R1 (interleukin 18 receptor 1)
- MS4A6E (membrane spanning 4-domains A6E)
- ERBB3 (erb-b2 receptor tyrosine kinase 3)
- UBE2L5 (ubiquitin conjugating enzyme E2 L5)
- VXN (vexin)
- DNAI7 (dynein axonemal intermediate chain 7)
- DEPP1 (DEPP autophagy regulator 1)
- FDX2 (ferredoxin 2)
- PRDM7 (PR/SET domain 7)
- PXDC1 (PX domain containing 1)
- SLC10A1 (solute carrier family 10 member 1)
- ARHGAP9 (Rho GTPase activating protein 9)
- CALCA (calcitonin related polypeptide alpha)
- VMA21 (vacuolar ATPase assembly factor VMA21)
- MUSTN1 (musculoskeletal, embryonic nuclear protein 1)
- FAM43B (family with sequence similarity 43 member B)
- IL15RA (interleukin 15 receptor subunit alpha)
- ATP13A4 (ATPase 13A4)
- ZC2HC1B (zinc finger C2HC-type containing 1B)
- CLNK (cytokine dependent hematopoietic cell linker)
- NAP1L5 (nucleosome assembly protein 1 like 5)
- MAMLD1 (mastermind like domain containing 1)
- FBXO47 (F-box protein 47)
- PCF11 (PCF11 cleavage and polyadenylation factor subunit)
- CFAP47 (cilia and flagella associated protein 47)
- CDO1 (cysteine dioxygenase type 1)
- C11orf98 (chromosome 11 open reading frame 98)
- OLFML1 (olfactomedin like 1)
- SSUH2 (ssu-2 homolog)
- NMBR (neuromedin B receptor)
- NOC2L (NOC2 like nucleolar associated transcriptional repressor)
- MUC16 (mucin 16, cell surface associated)
- FAM227B (family with sequence similarity 227 member B)
- CCDC174 (coiled-coil domain containing 174)
- EPN3 (epsin 3)
- SHISA8 (shisa family member 8)
- WNT9A (Wnt family member 9A)
- HEPACAM (hepatic and glial cell adhesion molecule)
- BHLHA15 (basic helix-loop-helix family member a15)
- GRIK2 (glutamate ionotropic receptor kainate type subunit 2)
- BCAS1 (brain enriched myelin associated protein 1)
- KLF15 (KLF transcription factor 15)
- CD40 (CD40 molecule)
- KLHL5 (kelch like family member 5)
- DHCR7 (7-dehydrocholesterol reductase)
- SQSTM1 (sequestosome 1)
- SEPTIN5 (septin 5)
- TMEM52 (transmembrane protein 52)
- SPRYD3 (SPRY domain containing 3)
- TMEM33 (transmembrane protein 33)
- GINS3 (GINS complex subunit 3)
- TRIM65 (tripartite motif containing 65)
- DNAJC3 (DnaJ heat shock protein family (Hsp40) member C3)
- KLHDC8B (kelch domain containing 8B)
- ADPRH (ADP-ribosylarginine hydrolase)
- HLA-DMA (major histocompatibility complex, class II, DM alpha)
- PRIM2 (DNA primase subunit 2)
- ASPHD2 (aspartate beta-hydroxylase domain containing 2)
- FXYD5 (FXYD domain containing ion transport regulator 5)
- SCAND1 (SCAN domain containing 1)
- NUP88 (nucleoporin 88)
- CFAP161 (cilia and flagella associated protein 161)
- MED18 (mediator complex subunit 18)
- ABI3 (ABI family member 3)
- OAS3 (2'-5'-oligoadenylate synthetase 3)
- RAB27B (RAB27B, member RAS oncogene family)
- MID1 (midline 1)
- HLA-F (major histocompatibility complex, class I, F)
- ABHD1 (abhydrolase domain containing 1)
- SHLD3 (shieldin complex subunit 3)
- NT5DC3 (5'-nucleotidase domain containing 3)
- QARS1 (glutaminyl-tRNA synthetase 1)
- CRYL1 (crystallin lambda 1)
- SPDYE1 (speedy/RINGO cell cycle regulator family member E1)
- MED26 (mediator complex subunit 26)
- RPGRIP1 (RPGR interacting protein 1)
- PSMD10 (proteasome 26S subunit, non-ATPase 10)
